Organism: Homo sapiens
Source: Enrichr library RummaGEO DrugPerturbations 2025
Set type: genes differentially expressed after treatment with a drug or compound
Resource: https://rummageo.com/

Up-regulated or higher (1666):
A2M, ABCA10, ABCA5, ABCA6, ABCA8, ABCC2, ABHD3, ABI1, ABLIM1, ABR, ABRACL, ABTB1, ACADM, ACADSB, ACADVL, ACAP3, ACBD3, ACD, ACER2, ACKR3, ACOT13, ACOX2, ACSF2, ACSL4, ACSS1,
ACSS2, ACTC1, ACTR1B, ACVR1, ADAM22, ADAMTS2, ADAMTS4, ADAT1, ADI1, ADIRF, ADM, ADORA2A, ADSS2, ADTRP, AEN, AFAP1, AFAP1L2, AFG1L, AFMID, AGFG2, AGPAT4, AHCYL1, AHI1, AIDA, AK1,
AK5, AKAP7, AKIP1, AKIRIN1, AKNAD1, AKR1C1, AKT1S1, ALDH3A2, ALDH8A1, ALG13, ALKBH3, ALPK1, AMACR, AMMECR1, AMN1, AMZ2, ANAPC16, ANAPC7, ANGEL2, ANGPTL4, ANK1, ANK2, ANKRD13A, ANKRD37, ANKRD44,
ANO10, ANO9, ANTXR2, ANXA4, ANXA5, AOAH, AP2A2, AP3M1, AP3S1, APBB1, API5, APIP, APP, ARAP3, ARC, ARF1, ARFIP2, ARG2, ARHGAP15, ARHGAP24, ARHGAP5, ARHGDIG, ARID4B, ARL14EP, ARL2,
ARL3, ARL4A, ARL4C, ARL6IP1, ARL6IP5, ARMCX2, ARMCX3, ARMCX6, ARPC5, ARRDC3, ARTN, ARV1, ASAH1, ASB13, ASB9, ASCC1, ASF1A, ASNS, ASPH, ASS1, ATE1, ATF3, ATF4, ATG13, ATG4A,
ATG4C, ATP11C, ATP1A4, ATP1B1, ATP1B3, ATP23, ATP5F1C, ATP5PO, ATP6V0B, ATP6V0E1, ATP6V0E2, ATP8B1, ATP8B3, ATRAID, AURKA, B3GALT5, B3GAT3, B3GLCT, B3GNT2, B4GALNT4, B4GALT4, BABAM2, BAG1, BAG2, BARX2,
BBS2, BBS9, BCKDHB, BCL10, BCL2L11, BCL6, BECN1, BFSP1, BHLHE41, BIN1, BKGD, BLVRB, BLZF1, BMAL1, BMERB1, BMP1, BNC2, BOK, BOLA3, BORA, BPNT1, BRD2, BRINP3, BRIP1, BROX,
BRSK2, BST2, BTBD10, BTG1, BTG2, BTG3, BUB1, BUD31, C11orf58, C11orf98, C14orf119, C18orf54, C19orf33, C19orf38, C1GALT1, C1GALT1C1, C1QTNF6, C20orf204, C20orf96, C2orf66, C5, C5orf34, CABYR, CACNA1A, CACNG4,
CADM2, CADPS2, CALB2, CALCOCO1, CALCOCO2, CALD1, CALM1, CAMK1G, CAPN1, CAPN2, CAPRIN2, CAPZA2, CARD6, CARD8, CARS1, CARS2, CASK, CASP3, CASP8, CBR1, CBR3, CBR4, CBX4, CC2D1A, CCDC112,
CCDC125, CCDC178, CCDC18, CCDC190, CCDC22, CCDC25, CCDC34, CCDC47, CCDC7, CCDC77, CCDC85B, CCDC86, CCDC88B, CCDC91, CCDC92, CCM2L, CCN2, CCNA1, CCNB1, CCNH, CCNL1, CCNT1, CCNT2, CCNYL1, CCSAP,
CCT6B, CD109, CD1D, CD44, CD46, CD47, CD55, CD59, CDC25C, CDC42EP1, CDCP1, CDH10, CDH12, CDK5, CDKL3, CDKN1C, CEBPA, CEBPD, CEBPZOS, CELF6, CEMIP2, CENPE, CENPF, CENPI, CENPN,
CENPT, CEP170, CEP19, CEP55, CEP76, CEPT1, CFAP299, CFAP44, CFAP73, CFL2, CHAC1, CHCHD1, CHCHD7, CHEK2, CHI3L2, CHID1, CHMP1B, CHMP2A, CHMP4B, CHODL, CHORDC1, CHRD, CHST15, CHST4, CHST7,
CIAO2A, CITED2, CKAP2, CKAP2L, CKAP5, CKLF, CKS2, CLCN3, CLDN1, CLDN4, CLDND1, CLEC1B, CLN3, CLN5, CMBL, CMC2, CMKLR2, CMSS1, CMTR2, CNBP, CNIH3, CNIH4, CNOT2, CNPY4, COA6,
COBL, COG4, COG5, COG6, COL11A1, COL13A1, COL17A1, COL1A2, COL3A1, COL5A1, COL5A2, COL6A3, COLEC11, COMMD8, COMMD9, COPB1, COPB2, COPS8, COQ10A, COQ10B, COQ8A, COTL1, COX20, COX4I1, COXFA4L3,
CPEB4, CPNE3, CPT1A, CREB3L3, CRELD2, CREM, CSF1, CSF3, CSNK2A3, CSRNP1, CSRNP2, CSTB, CSTPP1, CTBS, CTHRC1, CTR9, CTSA, CTSD, CTSL, CTSO, CUBN, CUL4A, CUTC, CWC27, CXCL5,
CXCL8, CYB561A3, CYB5A, CYB5B, CYBA, CYBB, CYBRD1, CYLD, CYP27A1, CYP27C1, CYP2R1, CYP4Z1, CYP51A1, CYS1, DBI, DCAF8, DCDC2, DCPH1, DCTN5, DDB1, DDB2, DDIT3, DDIT4, DDR2, DDX39A,
DDX5, DEAF1, DECR1, DEF6, DEF8, DEGS1, DEMA1, DENND10, DENR, DEPDC7, DEPP1, DESI2, DGKB, DGKZ, DHCR24, DHX32, DHX34, DISP1, DMAP1, DMXL1, DNAH14, DNAJA2, DNAJA4, DNAJB1, DNAJB4,
DNAJB9, DNAJC10, DNAJC21, DNASE1L1, DNASE2, DNER, DNPEP, DOCK11, DOK7, DPEP3, DPH3, DPH6, DPM1, DPYD, DRC10, DRC4, DSC3, DSG2, DSTN, DTYMK, DUSP12, DUSP16, DUSP2, DUSP3, DUSP5,
DYNC1I2, DYNC2LI1, DYNLL1, DYNLT1, DYNLT2B, DYRK3, DZIP3, ECI2, EDNRB, EEF1AKMT1, EEF1AKMT4, EEF1G, EFNB2, EGFL7, EGFLAM, EGFR, EGLN1, EGR4, EHBP1, EHBP1L1, EHD2, EHF, EID3, EIF1, EIF2A,
EIF2D, EIF3F, EIF3M, EIF4A2, ELP4, EMC2, EMC3, EML2, ENSA, ENTPD6, EPB41L2, EPC1, EPHA4, EPHA7, EPHB2, EPHX1, EPHX4, EPRS1, EPS15, EPS8L2, ERC2, ERCC1, ERI1, ERICH6, ERLEC1,
ERLIN2, ERMP1, ERO1B, ESRP1, ESYT2, ETFB, ETFDH, ETFRF1, EVA1B, EVI5L, EXOC6B, EXT2, FADS2, FAM107B, FAM114A1, FAM135A, FAM204A, FAM228B, FAM43A, FAM50A, FAM53A, FAM53C, FAM89B, FANCF, FASN,
FBH1, FBXL17, FBXO2, FBXO27, FBXO3, FBXO30, FBXO33, FBXO4, FBXO44, FBXO8, FCSK, FDPS, FERMT1, FERRY3, FEZ2, FGF5, FGGY, FIRRM, FITM1, FKBP8, FKRP, FMNL2, FMO5, FNDC4, FNIP2,
FOS, FOSB, FOXO4, FRAT2, FRG1, FRMD7, FSCN1, FTH1, FTL, FURIN, FYTTD1, FZD4, FZD8, GABARAPL1, GABARAPL2, GADD45A, GADD45B, GALK1, GALNT1, GALNT10, GALNT15, GAMT, GANAB, GAS2, GAS2L3,
GASK1B, GATC, GATD3, GATM, GBE1, GBP2, GCFC2, GCLM, GCNA, GCNT1, GCNT2, GCNT4, GET1, GET3, GGH, GGPS1, GHITM, GJB4, GK, GKAP1, GKN1, GLB1, GLDC, GLRB, GLT8D1,
GLYAT, GLYR1, GMNN, GMPPA, GNE, GNPAT, GNPDA1, GOLT1A, GON7, GPD1L, GPER1, GPNMB, GPR108, GPR162, GPR87, GPRASP2, GPSM2, GRAMD1B, GRID1, GRIP2, GRIPAP1, GRK4, GRK5, GSAP, GSDME,
GSN, GSPT2, GSTK1, GSTO1, GTF2B, GTF2H1, GTF3C6, GUK1, GULP1, GYG1, GZF1, H2AC25, H2AJ, H2AP, H3-3B, HACD1, HADH, HAGHL, HAS3, HBEGF, HBP1, HCLS1, HEATR3, HEATR5B, HEBP2,
HECA, HECTD3, HENMT1, HERC4, HERPUD1, HFE, HGSNAT, HHEX, HIGD2A, HINT3, HLTF, HMG20B, HMGCL, HMGCR, HMGCS1, HMMR, HMOX1, HMOX2, HOMER3, HOXB13, HPCAL1, HPS5, HRNR, HSBP1, HSD11B1L,
HSD17B1, HSD17B12, HSD17B4, HSD17B7, HSD3B7, HSPA1A, HSPA1B, HSPA4L, HSPH1, HTATIP2, HTRA1, HYCC1, IAH1, IARS2, IBTK, IDE, IDH1, IDI1, IER5, IFI16, IFI27L2, IFI35, IFIT1, IFIT2, IFITM1,
IFITM2, IFITM3, IFNAR1, IFNGR2, IFRD1, IFT20, IFT80, IGF2BP3, IKBIP, IKBKE, IKZF5, IL13RA2, IL17RB, IL1R1, IL1R2, IL6ST, ILK, IMMP1L, IMMP2L, ING4, INO80C, INSIG1, INTS13, INTS8, IP6K2,
IPO13, IPO8, ISCA1, ISCU, ISG20, IST1, ISYNA1, ITFG1, ITGA10, ITGA3, ITGA4, ITGB1, ITGB4, ITGB6, ITM2B, ITPR2, ITPRIP, JMJD6, JUN, KANK4, KANSL1, KAT2A, KAT2B, KATNAL2, KCNH8,
KCNIP3, KCNK5, KCNK6, KCNMA1, KCNN4, KDM6B, KDSR, KIAA0586, KIAA1191, KIAA1549L, KIAA1586, KIF18A, KIF20A, KIF20B, KIF21A, KLF4, KLF5, KLF6, KLHDC8B, KLHL15, KLHL2, KLHL24, KLHL4, KLHL7, KLK2,
KLK5, KLRC2, KNSTRN, KRABD4, KRCC1, KRT15, KRT19, KRT80, KRTAP11-1, KTN1, LACTB, LAMA2, LAMTOR2, LAMTOR5, LANCL1, LAP3, LAPTM4A, LARP1B, LARP6, LBR, LDB2, LDLR, LEPROT, LGALS3, LGALS8,
LGMN, LGR4, LHX1, LIFR, LLPH, LMAN2L, LMBR1, LMBRD2, LMNTD1, LOC102724428, LONRF2, LOXL2, LPAR3, LPIN1, LPXN, LRRC41, LRRC8B, LRRC8E, LRRFIP1, LRSAM1, LTAP1, LURAP1L, LYPLAL1, LYRM2, LZIC,
MACROD1, MAFB, MAFF, MAGED1, MANSC1, MAOA, MAP1LC3A, MAP1LC3B, MAP2K2, MAP3K8, MAPKAPK2, MARCHF2, MARCKS, MAST4, MAT2A, MBTPS1, MCHR1, MCL1, MCOLN1, MCTP1, MDFIC, MDH1, MEAF6, MED11, MED29,
METAP2, METRNL, METTL2B, METTL4, MFN1, MFSD8, MGMT, MGST1, MGST3, MIB2, MICOS13, MICU1, MICU2, MIEN1, MINDY3, MKNK1, MKNK2, MLF1, MLH1, MLKL, MLPH, MMAB, MMACHC, MMADHC, MMRN1,
MMUT, MOAP1, MOCS2, MORN4, MPC1, MPV17, MREG, MRPL17, MRPL30, MRPL35, MRPL47, MRPL54, MRPS10, MRPS11, MRPS33, MRPS5, MRPS6, MRS2, MSMO1, MSRB1, MSRB2, MST1R, MT1X, MTCH2, MTHFD2L,
MTIF3, MTRR, MTURN, MTX2, MUC1, MUS81, MUSK, MVB12A, MVD, MVP, MX2, MXD1, MXD4, MXRA7, MYCBP2, MYD88, MYDGF, MYH16, MYL12A, MYL5, MYL6B, MYLIP, MYO1E, MYOF, MYPN,
NAALAD2, NADK, NAGK, NALF1, NAMPT, NAP1L4, NAT8, NATD1, NBPF15, NBR1, NCAPG, NCBP2, NCOA4, NDC80, NDRG1, NDUFA1, NDUFAF2, NDUFB5, NDUFS1, NDUFS3, NDUFS4, NEIL3, NEK1, NEK2, NEMP2,
NENF, NFIB, NFIL3, NFKBIZ, NFU1, NGEF, NGLY1, NIPAL2, NIPSNAP3A, NIT2, NKAPL, NKIRAS1, NLRP2B, NMD3, NOMO2, NPAS2, NPC2, NPEPL1, NPL, NPPC, NQO1, NQO2, NR4A1, NR5A2, NRDC,
NRG3, NRIP3, NRN1L, NRP1, NRROS, NSF, NT5E, NTAN1, NTPCR, NTS, NTSR1, NUCB2, NUDCD2, NUDT19, NUDT5, NUDT9, NUF2, NUP133, NUP43, NVL, NXF1, OCIAD1, ODF2L, ODR4, OMA1,
OPLAH, OPTN, OR6B1, ORAI3, ORMDL1, OSBP, OSBPL1A, OSBPL9, OSER1, OSGIN1, OSMR, OSR1, OTOG, OXR1, P2RX4, P2RX6, P2RY14, P3H4, PAIP2, PALM2AKAP2, PARD6A, PARN, PATE4, PAX6, PAX8,
PCBD2, PCDH1, PCDH18, PCDH9, PCDHA4, PCF11, PCSK5, PCYOX1, PCYT2, PDCD4, PDCD6, PDCL3, PDE10A, PDE11A, PDE3B, PDE6D, PDHX, PDLIM1, PDLIM5, PDP2, PDZD2, PERP, PFDN1, PGAP1, PGGHG,
PGLS, PGM3, PHF10, PHF19, PHF21A, PHF6, PHGDH, PHKB, PHLDA2, PHYH, PIERCE1, PIGK, PIGP, PIGX, PIK3R2, PIK3R3, PIM2, PIMREG, PIN4, PINK1, PITHD1, PJA2, PKD1L1, PKP3, PLAU,
PLBD1, PLCB3, PLD3, PLEKHA1, PLEKHO2, PLIN2, PLIN3, PLK3, PLPP1, PLPP2, PLPP6, PLTP, PLXNB3, PM20D1, PNKD, PNPLA6, PNPLA8, PNRC1, PODXL, POGLUT1, POGLUT2, POLR2L, POLR3GL, POMGNT1, PON2,
POPDC3, PORCN, PPA2, PPARG, PPCS, PPFIBP2, PPIL1, PPIP5K2, PPM1D, PPM1H, PPP1R14B, PPP1R15A, PPP1R26, PPP1R3F, PPP1R7, PPP1R9A, PRC1, PRDM11, PRDM8, PRDX5, PREPL, PRKCI, PRMT2, PRMT7, PROC,
PRPF38B, PRPSAP1, PRRG1, PRRG4, PRSS23, PRUNE2, PRXL2A, PSD4, PSENEN, PSMA1, PSMC3, PSMD13, PSMD7, PSME3IP1, PSMG4, PSPC1, PTCHD1, PTDSS1, PTDSS2, PTGES, PTMS, PTP4A2, PTPN3, PTPRH, PXMP4,
PYGB, RAB17, RAB18, RAB29, RAB31, RAB32, RAB4A, RAB5IF, RAB6B, RAB7A, RAB7B, RABAC1, RABGGTA, RABGGTB, RABL3, RAD17, RAD51C, RALB, RAP1GDS1, RAP2B, RAPGEF2, RASD1, RASL11A, RASSF1, RASSF4,
RASSF8, RBBP5, RBBP6, RBBP9, RBCK1, RBM18, RBM34, RBMS1, RCCD1, RCN1, RCSD1, RDH11, REEP5, REPS1, RERGL, RETREG2, RFX5, RGL2, RGMB, RGS16, RGS2, RGS4, RGS5, RHOB, RHOXF2,
RIC8A, RIDA, RIN1, RIOX2, RMC1, RMDN1, RNASEH1, RNASEH2A, RNASEH2B, RNASET2, RND1, RNF103, RNF103-CHMP3, RNF128, RNF130, RNF138, RNF14, RNF141, RNF166, RNF170, RNF182, RNF183, RNF187, RNF225, RNF5,
RNFT1, ROPN1B, RPAIN, RPL17-C18orf32, RPL22, RPL27A, RPL36AL, RPS13, RPS27L, RPS6KC1, RRAGC, RRAGD, RRM1, RSRC1, RSRP1, RSU1, RTCA, RTN2, RTN3, RUFY1, RWDD1, RWDD2B, RYR2, S100A11, S100A13,
S100A2, S100A3, S100A4, S100A5, S100A6, SAAL1, SAMHD1, SANBR, SAP18, SAR1A, SASH1, SBDS, SBF2, SCARB2, SCD, SCGB1D1, SCRN3, SDCBP, SDCCAG8, SDE2, SDF2, SDHAF1, SDHAF2, SDHAF3, SDHB,
SEC11C, SEC62, SECTM1, SELENOK, SELENOT, SEMA3C, SEMA3D, SEMA4B, SERAC1, SERGEF, SERINC1, SERINC3, SERPINA3, SERPINA5, SERPINB6, SERPINF1, SERTAD1, SESN2, SFR1, SFRP1, SFTPA2, SFXN5, SH3BGRL3, SH3D19, SH3KBP1,
SH3YL1, SHC3, SHTN1, SIAE, SIGIRR, SIPA1L2, SIRT1, SIRT2, SKAP1, SKIC3, SKP1, SLC12A2, SLC17A5, SLC18B1, SLC19A2, SLC20A1, SLC25A14, SLC25A17, SLC25A20, SLC25A23, SLC25A25, SLC25A38, SLC25A4, SLC27A4, SLC2A12,
SLC2A3, SLC30A1, SLC30A4, SLC30A5, SLC35A1, SLC35B3, SLC36A4, SLC38A1, SLC38A4, SLC38A6, SLC41A1, SLC47A1, SLC5A1, SLC67A1, SLC68A1, SLC6A12, SLCO1B3, SLCO4A1, SLFN5, SLITRK6, SMAGP, SMARCA1, SMARCA2, SMIM11, SMIM14,
SMIM30, SMPD1, SMURF2, SMYD2, SMYD3, SNAI1, SNAP29, SNAPC3, SNAPC5, SNORC, SNRPN, SNX14, SNX25, SNX3, SNX7, SOCS1, SOCS3, SOD2, SOWAHC, SP100, SP140L, SP8, SPAG7, SPCS1, SPECC1,
SPG21, SPINT2, SPTBN4, SPTSSA, SPTY2D1, SQOR, SQSTM1, SRD5A1, SRGN, SRP19, SRPRB, SRPX, SRSF5, SRSF6, SRSF7, SRXN1, SSBP2, SSPN, SSR1, ST18, ST3GAL5, ST6GALNAC4, STAM2, STAMBPL1, STAP2,
STAT3, STAU2, STIP1, STK17A, STK17B, STK38L, STMP1, STN1, STOM, STRBP, STS, STX10, STX12, STX1A, STX3, STX4, STX5, STXBP3, STXBP4, SUCLG1, SUCLG2, SUDS3, SUN1, SWAP70, SYAP1,
SYCP2, SYPL1, SYT1, SYTL3, SYTL5, TACR1, TAF10, TAF12, TAF13, TAF5L, TAF7, TAF9, TAGLN2, TALDO1, TANGO6, TARBP1, TARS1, TATDN3, TBCE, TCAIM, TCEA2, TCEAL1, TCF25, TCN1, TENT5A,
TENT5C, TERF2IP, TEX2, TEX54, TFB1M, TFB2M, TFPI, TFRC, TGFBR3, THBS3, THEM4, THOC2, THOC7, TIMMDC1, TIMP1, TK2, TLE2, TLR7, TM2D1, TM2D2, TM4SF18, TM7SF2, TM7SF3, TMBIM1, TMBIM4,
TMED3, TMED4, TMEM109, TMEM120A, TMEM138, TMEM144, TMEM147, TMEM154, TMEM158, TMEM179, TMEM18, TMEM205, TMEM216, TMEM220, TMEM242, TMEM258, TMEM38A, TMEM38B, TMEM42, TMEM43, TMEM50A, TMEM50B, TMEM59, TMEM62, TMEM63A,
TMEM69, TMEM97, TMEM9B, TMF1, TMTC2, TMUB2, TMX2, TNFRSF10A, TNFRSF10B, TNFRSF10D, TNFRSF1B, TNFRSF25, TNFSF8, TNFSF9, TNNT1, TOB1, TOB2, TOLLIP, TOP2A, TOR1B, TP53BP2, TP53I3, TP53INP2, TP63, TPD52L1,
TPM4, TPMT, TPRG1, TPRG1L, TPT1, TRAPPC2L, TRERF1, TRIB1, TRIM16, TRIM44, TRIM5, TRIM59, TRIM6-TRIM34, TRIP12, TRMT112, TRPC1, TRPM3, TRPM8, TSG101, TSLIG1, TSNAX, TSPAN1, TSPAN15, TSPAN4, TSPYL2,
TSTD1, TTC1, TTC17, TTC33, TTC39A, TTLL1, TUBB2A, TUBB2B, TUBB3, TUBB4B, TWF2, TXN2, TXNL4B, TYSND1, TYW3, UACA, UAP1, UBA3, UBA6, UBALD2, UBASH3B, UBC, UBE2A, UBE2D1, UBE2E3,
UBE2M, UBE2Q2, UBXN4, UCHL3, UEVLD, UFC1, UFSP2, ULBP2, ULK2, UNC13B, UQCRB, UQCRHL, UROD, UROS, USF2, USO1, UTP4, UTRN, VASP, VAT1, VCL, VEGFC, VEPH1, VIL1, VKORC1L1,
VMA22, VPS28, VPS35L, VPS4A, VPS8, VRK3, VWA5A, WARS1, WASF1, WDR13, WDR19, WDR25, WDR26, WDR44, WDR45, WDR47, WDR59, WEE1, WIPI1, WT1, XBP1, XRCC1, XRCC4, YBEY, YBX3,
YIF1B, YIPF4, YJU2B, YPEL5, ZBTB38, ZBTB7C, ZC3H12A, ZC3H8, ZCCHC17, ZDHHC1, ZDHHC14, ZDHHC16, ZDHHC5, ZEB1, ZFAND2A, ZFAND5, ZFP36, ZFP36L1, ZFP91, ZFYVE28, ZHX1, ZKSCAN1, ZMAT1, ZNF10, ZNF124,
ZNF222, ZNF24, ZNF280A, ZNF30, ZNF37A, ZNF385D, ZNF41, ZNF512, ZNF513, ZNF547, ZNF552, ZNF670, ZNF703, ZNF706, ZNF92, ZPR1

Down-regulated or lower (433):
ZBTB14 IREB2 B4GALT1 ZMYND8 DLK2 CAV2 RPUSD4 C8orf58 SRF NDST1 NUP93 N4BP1 NFRKB PPME1 MPRIP CXCL1 CLTC FOSL2 MAML2 H1-0 DUSP6 FRYL KLHL12 AMOTL2 CD274
PTPN23 ADNP2 CHD8 BLM ARHGDIA ERRFI1 ZNF594 SHC1 MIA ELOA MTCL1 KAZALD1 USP13 GEMIN5 SEPTIN11 HMGN2 KLK6 RAI14 DENND4C PRPF39 PAXBP1 DCP1A TOP3A SORBS3 ABL2
CRIM1 TIRAP NOG ID1 RC3H2 SACK1H PDLIM2 PCK2 BIRC2 RUNX1 MAFK AP1S3 KLF10 TCF19 SFPQ MOK NPLOC4 CRK F2R EIF3B SAMD9 IQGAP2 MYO1E BAHD1 CACNG6
GNB1 RSF1 CREBZF TNS3 APOBEC3G SEC14L1 NCAPG2 EIF4H FAM171A1 SLC35F2 CTDSPL RBM26 REPIN1 UTP20 PHRF1 VCAN TOPBP1 FDX1 ENTPD4 HTR7 MTMR2 C12orf75 OSBPL3 SERPINA1 TAOK3
NUP205 CHAF1A SEMA6A BRCA1 NFIX HAPLN1 MYADM WDR33 ZNF281 PPP1R12A ARHGEF17 MAP3K20 SF1 MAML1 MICAL2 MED14 ITPRID2 BCL2L2 TEAD4 GRK2 SLC6A8 SART3 CCDC188 NEO1 TASOR2
PSME1 KHDRBS1 RHOBTB3 ACTN4 SMG7 CDCA7L ZNF639 MSN ADGRL3 PDE4D ZNF765 SAMD4A INF2 NOM1 SSBP3 GPC1 PSMD2 CTDSPL2 CLCN5 ACTG1 HIP1 TRAF3 TRIO CHAF1B BAIAP2L1
ID3 DCBLD2 RIC1 GTF3C4 SASS6 MARCHF4 PRKDC EMP1 HDGF POLD3 AUNIP ADAMTSL1 CEP295 TRIB3 CDCA4 ZNF608 TCERG1 NT5C2 XRCC2 E2F3 SLC44A1 SPRY2 USP32 DPY19L1 NOC2L
DHX9 AK4 RALY ISG15 TMEM201 ADD3 BAZ1B PRKAR2B SH3RF2 SOX9 SLC2A1 PRPF8 HNRNPD IPPK FAM120A CCND1 EHMT1 CDK5RAP2 IER3 PTBP3 GNAI2 ARIH2 MAP1S EHD4 NDST3
IGFBP3 RASAL2 PPM1G PHF13 AJUBA PKP4 SOX13 VEZF1 DPP3 EIF4B PABPC1 SEPTIN9 HOXB6 MEX3C FAM168B JAG1 BMS1 JAK2 MAP4 PCBP2 BCL9L NCAPD3 FARP2 AP2B1 SAMD1
TOP1 FADD RXRA BTBD3 UBTF RTL10 U2AF2 ROCK1 SRSF1 TTI1 RIMKLB ACTN1 HOXB2 TGM2 SMARCC1 BNIP3L APOBEC3C ILF3 C11orf24 AHDC1 SCG2 ILRUN FMN1 ETS1 RNASE1
CSNK2A2 SDC1 TSPYL4 IGFBP4 LRFN4 CILK1 UGGT1 BCL2L1 FAM3C NMT2 ZNF48 THSD1 NECTIN1 TKT PPP1R3E PSME3 PPP6R3 WASF2 PXDN EML4 TGFBR1 INPP4B MINDY2 ITGA6 DDX46
TELO2 TIAM1 IQSEC1 CCDC74B ENC1 CNN2 USP37 NRIP1 METTL16 SUPT16H TGFBI NKTR SELENOI USP7 XPO5 NPAT EFTUD2 HMGXB4 MEST STAU1 NANOS1 TJP2 KNTC1 ECPAS RNPEP
NTM LRP12 SART1 CLDN11 CTPS1 CDC42SE2 TUBGCP4 VCP SRPRA RBM25 CIRBP APOBEC3F CACNG8 CDCA7 DDX60 IRS1 NUP62 SCRN1 EPHA2 TMEM123 WWC1 TNNC1 ZNF217 RORA CNOT1
JAG2 PNMA2 WWTR1 RRP1B UBAP2L MSH6 LRIF1 SERPINH1 SPATS2L MALT1 TRIM32 NAB2 WDR5 NIBAN1 ZDHHC23 PALS1 TCOF1 KHSRP NUP153 RIPK4 MMP16 WDR82 TRIM28 DLG5 RNF169
PLEKHA5 DCLK1 TGFB2 PRICKLE1 SHROOM3 DLC1 RANBP2 PTBP1 POTEF GNG12 MYH9 MECP2 LRPPRC FLNA MCM7 PDE8B CDC42EP3 KRT8 EIF1AD PFN2 GPRIN1 SF3B2 EIF3C FNBP1L SIK2
CNN3 FKBP9 INAFM2 PRND DPYSL5 PUM1 DICER1 RNPS1 SLC38A1 C3orf52 UGCG NEBL APOBEC3H UST CS DAND5 ALS2 MRM2 NFX1 MICAL3 PPFIA1 RAPGEF1 SF3B4 OAS3 ADGRL1
ZNF292 GRWD1 ENDOD1 THAP12 BBX DHX37 TSC22D2 EIF3A HDAC7 EDC4 HNRNPM SYT8 E2F7 HASPIN SPRY1 JRK PARM1 FBXL16 BUD13 FLNC ATP2B1 RNF145 LASP1 E2F8 MAPRE2
UBE3A EEF2 ZNF367 LMNA RALGPS2 PTPN1 ARCN1 RBM3

Gene list: GSE135352 2 V 3 NAPABUCASIN HUMAN
Study: GSE135352
